Organism: Homo sapiens
Source: Harmonizome dataset Tahoe Therapeutics Tahoe 100M Perturbation Atlas
Set type: drug perturbation
Association: gene-drug perturbation associations by differential expression of gene following drug perturbation
Measurement: gene expression by RNA-seq

Increased expression (100):
PDE10A, SNAP25, FNDC3A, NR3C1, SMOC1, HSP90B1, TENT5A, SASH1, IRS2, PPARGC1A, STXBP5, SYNE2, FAT1, UBE2QL1, SIK2, INHBA, TOX, TBC1D5, PCCA, PDE4D, CDK5RAP2, MAP1B, GRIK1, PLCB1, CPE,
PRKDC, RNF144A, GAREM1, PCSK1, NCOR1, NKTR, SINHCAF, NIPBL, ANKH, WDR70, GRK5, AP1S3, GULP1, LCORL, AOPEP, ATP2B1, SVIL, NIPSNAP2, STXBP5L, COA1, AGO3, MCM8, GPRIN3, ACIN1, TMTC1,
TRPA1, CAMTA1, SLC7A2, NR4A1, SGMS2, ARHGAP26, LARS1, CPEB4, SF3B1, RIT2, NEDD4L, PHF3, FOXP1, RALGAPA1, TRAM1, SCFD2, H1-0, CMSS1, TACC2, DYM, IGF2BP3, SCFD1, F2RL3, ARHGAP32, ZCCHC7,
NBEA, FUBP3, ADAM17, GPHN, SLC4A7, ST18, VPS13C, TMEM260, ELL2, PCM1, BTBD3, TASOR2, NEK1, TRAPPC9, DACH1, DNER, KANTR, ABL2, ULK4, WRN, MYCBP2, ZNF644, FAM120B, VGF, MAPKAP1

Decreased expression (100):
- NRG1 (neuregulin 1)
- TENM1 (teneurin transmembrane protein 1)
- NALF1 (NALCN channel auxiliary factor 1)
- ESRRG (estrogen related receptor gamma)
- GPC6 (glypican 6)
- NCKAP5 (NCK associated protein 5)
- ADARB2 (adenosine deaminase RNA specific B2 (inactive))
- NDRG1 (N-myc downstream regulated 1)
- ACTG1 (actin gamma 1)
- NKAIN2 (sodium/potassium transporting ATPase interacting 2)
- TSHZ2 (teashirt zinc finger homeobox 2)
- RORA (RAR related orphan receptor A)
- GBE1 (1,4-alpha-glucan branching enzyme 1)
- IGFBP5 (insulin like growth factor binding protein 5)
- DTNA (dystrobrevin alpha)
- HSP90AA1 (heat shock protein 90 alpha family class A member 1)
- HNRNPA2B1 (heterogeneous nuclear ribonucleoprotein A2/B1)
- LOC112694756 (uncharaterized LOC112694756)
- HSP90AB1 (heat shock protein 90 alpha family class B member 1)
- CACNA1A (calcium voltage-gated channel subunit alpha1 A)
- ENO1 (enolase 1)
- SNTG1 (syntrophin gamma 1)
- ROBO1 (roundabout guidance receptor 1)
- KCND2 (potassium voltage-gated channel subfamily D member 2)
- NLGN1 (neuroligin 1)
- RPS27A (ribosomal protein S27a)
- PTCHD4 (patched domain containing 4)
- EFNA5 (ephrin A5)
- SMYD3 (SET and MYND domain containing 3)
- NELL1 (neural EGFL like 1)
- UBC (ubiquitin C)
- GAPDH (glyceraldehyde-3-phosphate dehydrogenase)
- PTMA (prothymosin alpha)
- STAT3 (signal transducer and activator of transcription 3)
- MCTP1 (multiple C2 and transmembrane domain containing 1)
- NAV1 (neuron navigator 1)
- SGIP1 (SH3GL interacting endocytic adaptor 1)
- EIF4A1 (eukaryotic translation initiation factor 4A1)
- FTL (ferritin light chain)
- WSB1 (WD repeat and SOCS box containing 1)
- RPL26 (ribosomal protein L26)
- CTNNA1 (catenin alpha 1)
- LSAMP (limbic system associated membrane protein)
- CADM1 (cell adhesion molecule 1)
- MYT1L (myelin transcription factor 1 like)
- PLOD2 (procollagen-lysine,2-oxoglutarate 5-dioxygenase 2)
- DOCK4 (dedicator of cytokinesis 4)
- GPC5 (glypican 5)
- RPS21 (ribosomal protein S21)
- RALGAPA2 (Ral GTPase activating protein catalytic subunit alpha 2)
- KCNMB3 (potassium calcium-activated channel subfamily M regulatory beta subunit 3)
- MBNL2 (muscleblind like splicing regulator 2)
- GRB10 (growth factor receptor bound protein 10)
- PDE4B (phosphodiesterase 4B)
- ZSWIM6 (zinc finger SWIM-type containing 6)
- ZMAT4 (zinc finger matrin-type 4)
- P4HB (prolyl 4-hydroxylase subunit beta)
- LRFN2 (leucine rich repeat and fibronectin type III domain containing 2)
- CNTNAP2 (contactin associated protein 2)
- YWHAE (tyrosine 3-monooxygenase/tryptophan 5-monooxygenase activation protein epsilon)
- CACNA2D1 (calcium voltage-gated channel auxiliary subunit alpha2delta 1)
- RPL37A (ribosomal protein L37a)
- APP (amyloid beta precursor protein)
- AGBL4 (AGBL carboxypeptidase 4)
- KIF26B (kinesin family member 26B)
- TMSB4X (thymosin beta 4 X-linked)
- SQSTM1 (sequestosome 1)
- EEF2 (eukaryotic translation elongation factor 2)
- RPL23 (ribosomal protein L23)
- UNC5D (unc-5 netrin receptor D)
- FBXO34 (F-box protein 34)
- EXOC4 (exocyst complex component 4)
- KCNB2 (potassium voltage-gated channel subfamily B member 2)
- MT2A (metallothionein 2A)
- HERPUD1 (homocysteine inducible ER protein with ubiquitin like domain 1)
- DIP2C (DIP2 acetate--CoA ligase C (putative))
- SLF1 (SMC5/6 complex localization factor 1)
- JAM3 (junctional adhesion molecule 3)
- HNRNPM (heterogeneous nuclear ribonucleoprotein M)
- SGO2 (shugoshin 2)
- CSNK1A1 (casein kinase 1 alpha 1)
- RAD51B (RAD51 paralog B)
- SMC4 (structural maintenance of chromosomes 4)
- AKAP12 (A-kinase anchoring protein 12)
- DDX46 (DEAD-box helicase 46)
- IFI6 (interferon alpha inducible protein 6)
- SLC7A11 (solute carrier family 7 member 11)
- SPTBN1 (spectrin beta, non-erythrocytic 1)
- RAP1B (RAP1B, member of RAS oncogene family)
- SCD (stearoyl-CoA desaturase)
- SON (SON DNA and RNA binding protein)
- MCL1 (MCL1 apoptosis regulator, BCL2 family member)
- EGLN3 (egl-9 family hypoxia inducible factor 3)
- PRELID2 (PRELI domain containing 2)
- POTEF (POTE ankyrin domain family member F)
- POU2F1 (POU class 2 homeobox 1)
- MARCHF6 (membrane associated ring-CH-type finger 6)
- TRIP12 (thyroid hormone receptor interactor 12)
- RBPJ (recombination signal binding protein for immunoglobulin kappa J region)
- RNF213 (ring finger protein 213)

Gene set: Lipoic acid_SHP-77
Lipoic acid perturbation in SHP-77 cell line (Tahoe Therapeutics)
